Organism: Homo sapiens
Source: Enrichr library LINCS L1000 Chem Pert Consensus Sigs
Set type: genes differentially expressed after treatment with a drug or compound
Resource: https://maayanlab.cloud/sigcom-lincs/#/Download

Up-regulated or higher (245):
ABAT, ABHD2, ABHD3, ACAT2, ADCY6, ADIPOQ, AHR, ANKMY2, ARHGAP25, ASXL2, ATAD2, ATG16L1, ATP5ME, ATP8B1, B4GALT5, BCAS1, BEX1, C1QA, CALML3, CANT1, CBLB, CCL5, CCNA1, CCNE1, CDC14B,
CFH, CHL1, CIAPIN1, CIB1, CKLF, COMT, COQ9, CPE, CST3, CTSA, CTSW, CYBA, CYP51A1, CYTL1, DCTPP1, DDHD2, DDX42, DFFB, DHRS2, DIAPH1, DKK1, DKK3, DLC1, DLG5, DMD,
DNAJA3, DNAJC9, EEF1E1, EIF1AX, ELF4, ELK4, ERLIN1, ESRP2, F2R, FABP4, FABP5, FAM13B, FGFR1, FGFR3, FGFR4, FLRT3, FN1, FOXD1, FSD1, FXYD3, FZD10, FZD6, G0S2, GAD1, GALNT11,
GFRA1, GGH, GNAI1, GNE, GNG11, GPX3, GRAMD1C, GRWD1, GSTM3, GZMA, HERC2, HERC5, HEY1, HHEX, HMGCS1, HOPX, HTRA1, ID3, ID4, IDH2, IFI27, IFI6, IFIT1, IFIT5, IFT25,
IL1RAP, INPP4B, ISG15, KANK1, KAT2B, KAZN, KCNJ16, KDM3A, KLHL21, LAMA4, LAMB1, LAMC1, LETM1, LGALS3BP, LMO2, LONP2, LOXL2, LRP4, LRRC49, LYPD1, LYZ, MAN2B2, MAST4, MATN2, MBD2,
MDK, MECOM, MEIS2, MGLL, MINPP1, MMP9, MPC1, MRPL34, MSANTD2, MUC5AC, MX1, NAV2, NBEAL2, NDUFA8, NDUFB7, NDUFS8, NFAT5, NFATC3, NGRN, NME4, NOTCH2NLA, NR2F2, NR2F6, NR4A2, NRIP3,
NUP210, NXT1, OAT, ORC6, OXTR, PAK1IP1, PAPSS2, PARP12, PDGFC, PDZD2, PDZK1, PIKFYVE, PKP4, PLA2G4A, PLCB1, PLIN1, PLK1, PLLP, PLOD2, POGLUT2, POLR1B, POLR3K, PON2, PPIF, PPP1R13B,
PPP1R9A, PRDX2, PRKAR2B, PRKCA, PSMD2, PTPRN2, PUDP, PVALB, RANBP6, RBP1, RELN, RGS1, RHOBTB3, RNF128, ROBO1, SCAND1, SCD5, SCML1, SEPHS2, SETD6, SGCE, SIK1, SLC26A2, SLC35D1, SNX10,
SORBS1, SORBS3, SPAG16, SPEN, SRGN, STK10, STK39, SV2A, SYBU, SYNGR3, SYNJ2BP, SYNPO, TAL1, TBC1D9, TCTN3, TENT5A, TEX30, TF, TFPI, TFPI2, THBS1, THBS4, TMEM41B, TMX4, TNFRSF10B,
TNS3, TOR1A, TRIM8, TSPAN13, TSPAN5, TYROBP, UBFD1, UGCG, UQCR11, USP46, VPS13A, WIF1, WWTR1, XPNPEP1, XPO7, ZBTB20, ZCCHC2, ZNF395, ZNF512B, ZNF721

Down-regulated or lower (244):
ALDH3A2, BIN1, FOXG1, MGP, OSR2, RAB38, IKZF1, PLAAT3, AK4, PAK1, KRT19, TXNIP, IRS2, SFRP4, MZB1, COX7A1, SLPI, MMP14, KCNJ2, KLK6, HEPH, DDIT3, TCL1A, OLFML2A, RBPJ,
ZBTB18, IL7, HSD17B6, PSEN1, IRF4, GPR37, ACTA1, ATF3, ACTB, HNRNPC, PCSK5, FOLR1, GABRP, RNF167, SHISAL1, CEBPB, LTF, LIN28A, DPYSL2, CEACAM5, ISLR, ARL8B, RBM47, CRABP1, AKR1A1,
EIF3H, PLSCR3, CCN3, PAX5, DNASE2, BBOX1, NBL1, PWP1, JCHAIN, HERPUD1, CH25H, COPA, TRIM16, MMP11, PAWR, ADA, SRD5A1, CRIP1, PTGDS, LCK, S100A12, CD81, LGALS4, THBS2, POU2AF1,
MYH2, MFGE8, CDH1, AKR1C3, CPM, ENPP2, RAD23B, SERPINB2, SLC7A11, SH3YL1, HNMT, KLK5, THY1, ADAMTS5, MAFB, CCNB1IP1, ACP5, COL14A1, LGR5, PON3, SERPINB5, DEPTOR, ALDH9A1, RNASE1, SELENBP1,
MORF4L2, MTMR11, STX1A, HMOX1, LUM, CDKN2A, CXCL5, AGTR1, PLS3, HSP90AA1, PIM2, FADS2, ADCY2, KRT7, SLC16A1, CDKN1A, NCKAP1L, CD55, RIMS3, TMPRSS2, GAB2, TPD52, PLPP2, ATF4, GRB14,
COMP, LMBRD1, DDIT4, PSMD10, YBX3, ASNS, ODC1, DLST, PRTN3, VPREB3, CRISPLD2, UGP2, NPC2, PBX1, GSTA1, IGFBP2, DCLK1, MYO1E, SCYL3, PALLD, VSNL1, PAPSS1, CXCL1, MB, DUOX2,
TMEM158, MALL, TCN1, CLDN3, EIF1AY, MAP7, MME, SCNN1A, INHBA, PLA2G7, PDE4DIP, TAGLN, RNH1, SLC3A2, SERPINB9, AMIGO2, ANXA5, CAPN3, ST6GALNAC5, CR2, FABP7, BTG2, WASHC4, BANK1, NUPR1,
MS4A1, PMEPA1, SLC2A3, ACE2, PKM, ZNF586, ATP8A1, IMPDH2, PEA15, SLAMF1, TLR4, ASPN, OLFM4, PPA1, TTN, CLASRP, CXCL3, DSG3, GASK1B, TSPAN8, TRIP6, STK26, SHMT2, EEF1D, SOCS1,
PMP22, CPA3, E2F2, CDC20, QRSL1, MFAP5, ENPEP, CCNB1, NES, DCN, CD19, CLEC3B, EREG, GREM1, SLC38A2, CD79A, PLAU, CLDN7, RAMP1, IL13RA2, TNFRSF17, RUBCNL, CD38, DNAJB6, EIF2S3,
CLDN4, PHLDA2, MCOLN1, CRYAB, SORBS2, ESD, GSTA4, POPDC3, ZDHHC6, GAS1, PCK2, L1TD1, GPC4, FMO3, ATP6V1D, PUF60, TMPRSS3, ASS1, SELENOP

Gene set: SD-6-035-A3
